Gene list: CPC008 HCC515 6H-BRD-K53780220-10.0
Species: Homo sapiens
Database: Enrichr library LINCS L1000 Chem Pert
Set type: genes differentially expressed after treatment with a drug or compound
Resource: https://clue.io/

Up-regulated or higher (71):
- PLPBP (pyridoxal phosphate binding protein)
- MAPKBP1 (mitogen-activated protein kinase binding protein 1)
- SMC3 (structural maintenance of chromosomes 3)
- ACSF2 (acyl-CoA synthetase family member 2)
- CPD (carboxypeptidase D)
- ATXN2L (ataxin 2 like)
- ELP4 (elongator acetyltransferase complex subunit 4)
- NUDT18 (nudix hydrolase 18)
- ADAMTS7 (ADAM metallopeptidase with thrombospondin type 1 motif 7)
- CYP1A2 (cytochrome P450 family 1 subfamily A member 2)
- PSG3 (pregnancy specific beta-1-glycoprotein 3)
- ANGEL2 (angel homolog 2)
- NPAS2 (neuronal PAS domain protein 2)
- MAGI1 (membrane associated guanylate kinase, WW and PDZ domain containing 1)
- CD44 (CD44 molecule (IN blood group))
- TGM2 (transglutaminase 2)
- HTR5A (5-hydroxytryptamine receptor 5A)
- ENDOU (endonuclease, poly(U) specific)
- UTP14A (UTP14A small subunit processome component)
- SHTN1 (shootin 1)
- CHRNA2 (cholinergic receptor nicotinic alpha 2 subunit)
- ASAP2 (ArfGAP with SH3 domain, ankyrin repeat and PH domain 2)
- PNP (purine nucleoside phosphorylase)
- DRD1 (dopamine receptor D1)
- IGF2R (insulin like growth factor 2 receptor)
- WASHC3 (WASH complex subunit 3)
- RAMP2 (receptor activity modifying protein 2)
- HSPA1L (heat shock protein family A (Hsp70) member 1 like)
- C2CD2L (C2CD2 like)
- CCDC59 (coiled-coil domain containing 59)
- PPP2R5D (protein phosphatase 2 regulatory subunit B'delta)
- PTPRF (protein tyrosine phosphatase receptor type F)
- CBLB (Cbl proto-oncogene B)
- CAPG (capping actin protein, gelsolin like)
- ZNF148 (zinc finger protein 148)
- PPCDC (phosphopantothenoylcysteine decarboxylase)
- PDE4DIP (phosphodiesterase 4D interacting protein)
- RAD50 (RAD50 double strand break repair protein)
- RIPOR1 (RHO family interacting cell polarization regulator 1)
- IGFALS (insulin like growth factor binding protein acid labile subunit)
- PNLIPRP2 (pancreatic lipase related protein 2 (gene/pseudogene))
- KERA (keratocan)
- BBIP1 (BBSome interacting protein 1)
- C11orf71 (chromosome 11 open reading frame 71)
- IFT81 (intraflagellar transport 81)
- EI24 (EI24 autophagy associated transmembrane protein)
- CEP104 (centrosomal protein 104)
- TIMM44 (translocase of inner mitochondrial membrane 44)
- NRF1 (nuclear respiratory factor 1)
- PPP1R7 (protein phosphatase 1 regulatory subunit 7)
- PAX4 (paired box 4)
- GRK6 (G protein-coupled receptor kinase 6)
- TGFB2 (transforming growth factor beta 2)
- ITGA2B (integrin subunit alpha 2b)
- IL6ST (interleukin 6 cytokine family signal transducer)
- LOX (lysyl oxidase)
- PHKB (phosphorylase kinase regulatory subunit beta)
- CBLL1 (Cbl proto-oncogene like 1)
- ODAD2 (outer dynein arm docking complex subunit 2)
- TAF1A (TATA-box binding protein associated factor, RNA polymerase I subunit A)
- CROCCP3 (CROCC pseudogene 3)
- DICER1 (dicer 1, ribonuclease III)
- AKT2 (AKT serine/threonine kinase 2)
- PRCP (prolylcarboxypeptidase)
- KIAA0509
- IGHM (immunoglobulin heavy constant mu)
- ZNF821 (zinc finger protein 821)
- ANXA2P2 (annexin A2 pseudogene 2)
- LIMCH1 (LIM and calponin homology domains 1)
- CALU (calumenin)
- KAZN (kazrin, periplakin interacting protein)

Down-regulated or lower (188):
ABCA1, ABCA5, ABCD2, ABCF1, ABLIM1, ACTB, ACVRL1, ADAM22, ADAMTSL3, ADAMTSL4, ADCY10, ADH7, AGRP, AIPL1, AKAP13, AKT3, ALX4, AMACR, AMDHD2, ANGPTL2, ANKRD10, ANKRD2, ANXA4, ANXA5, APRT,
AQP4, ARG2, ARHGAP25, ARHGAP44, ARID3B, ARID5B, ASMT, ATP2B4, ATXN7L1, AUP1, AURKA, B3GALNT1, BBS9, BHLHE40, BMAL2, BNIP3L, BSPRY, BTG3, C11orf24, CA4, CALCA, CALU, CASP10, CASP3, CASP6,
CBFB, CBL, CBR3, CCDC33, CCL5, CCN2, CCND3, CCT6A, CCT8, CD163, CD6, CD84, CDC37, CDC42BPA, CENPC, CEP135, CEP83, CHAT, CHI3L1, CHRNG, CKB, CNIH1, CNTNAP2, COG4, COL9A2,
COPS7A, CPSF1, CPT2, CREBBP, CREBZF, CRISP3, CRLF2, CROCC, CSF3, CSNK2A1, CSTF1, CTRL, CTSD, CYBB, CYLD, CYP27B1, DAG1, DAPP1, DCLK2, DEPDC5, DEPP1, DHRS2, DMAC2L, DNAL4, DNM1,
DYNLL1, ECH1, EED, EGFR, EHD1, EHD2, ELAC1, EML3, EML4, ERAP1, EVL, EXO5, FAM13A, FBXO38, FBXW12, FDFT1, FGFR2, FKBP4, FKBP8, FLAD1, FLNB, FOLH1, FPR3, FUT7, GABRB2,
GARRE1, GART, GFER, GJB1, GK, GNA12, GNAL, GNAS, GOSR2, GRAMD1C, GUCA1A, GYPA, HBS1L, HCFC2, HDAC6, HDGFL3, HEG1, HFE, HIF1AN, HIKESHI, HLA-C, HLA-E, HOXD10, HROB, HSPH1,
ICAM1, JMJD6, JPT2, KIF14, KLHL21, LIPA, LPGAT1, MAP2K5, MELK, MNAT1, NNT, NREP, OXA1L, PAN2, PAXBP1, PCM1, PHGDH, PRPF31, PSIP1, PSME2, PYCR1, RHOV, SH3BP5, SKIC2, SLC35A1,
SLC52A1, SMNDC1, SPR, STAT5B, STK25, TFDP1, TMCO1, TOMM70, TUBB6, ZNF586, ZNF783, ZNHIT2, ZNHIT6
